Organism: Homo sapiens
Source: Harmonizome dataset Tahoe Therapeutics Tahoe 100M Perturbation Atlas
Set type: drug perturbation
Association: gene-drug perturbation associations by differential expression of gene following drug perturbation
Measurement: gene expression by RNA-seq

Increased expression (100):
TOP2A, NUCKS1, PCLO, TEX11, ADGRV1, CKAP5, CENPF, RERE, PRKDC, R3HDM1, CFL2, ECT2, ANKRD33B, DNAH14, PCDH7, CRISPLD1, DPYD, KIF4A, TXNRD1, TBC1D5, TMOD3, CEP192, ARL6IP1, AGAP1, TPX2,
CENPE, ENAH, PRIM2, USP34, KIF23, FER, UACA, FN1, COL11A1, SYNE2, CORO1C, BBX, PPP4R1, SPATS2, PIAS1, MAST2, LRMDA, UTRN, IGF2BP3, YWHAZ, NCKAP1, EPHA3, PTPN14, ARHGAP12, PTBP3,
SMC4, ABI2, SLC12A2, TMPO, NUSAP1, PSMD14, POLA1, HYCC1, HNRNPM, SGO2, ARHGEF12, G2E3, TGFB2, PACS1, AK1, AP3B1, OSBPL6, FAT1, CDC42BPA, PARD3, ZFP36L1, RAB30, DIAPH3, EEF1A1, DYRK1A,
ITPRID2, SFPQ, EIF4G2, CCNL1, HNRNPU, TSC22D1, PBX3, DHX15, MAP4K4, COTL1, MELK, TMSB4X, RNF13, ST3GAL3, ZBTB20, RSRC1, FXR1, TMTC2, STAT1, KDM6B, EXOC4, DLGAP5, ANXA5, RBPJ, CAPN7

Decreased expression (100):
- VIM (vimentin)
- GAPDH (glyceraldehyde-3-phosphate dehydrogenase)
- PTMA (prothymosin alpha)
- CDH10 (cadherin 10)
- TMSB10 (thymosin beta 10)
- HSPA5 (heat shock protein family A (Hsp70) member 5)
- CTNNA2 (catenin alpha 2)
- PABPC1 (poly(A) binding protein cytoplasmic 1)
- RPS16 (ribosomal protein S16)
- HSP90AA1 (heat shock protein 90 alpha family class A member 1)
- PLPP1 (phospholipid phosphatase 1)
- HSP90AB1 (heat shock protein 90 alpha family class B member 1)
- BMPR2 (bone morphogenetic protein receptor type 2)
- HSP90B1 (heat shock protein 90 beta family member 1)
- RPS8 (ribosomal protein S8)
- SPAG9 (sperm associated antigen 9)
- RPL11 (ribosomal protein L11)
- RPLP1 (ribosomal protein lateral stalk subunit P1)
- RPL19 (ribosomal protein L19)
- RBMS3 (RNA binding motif single stranded interacting protein 3)
- RPS12 (ribosomal protein S12)
- RAPGEF2 (Rap guanine nucleotide exchange factor 2)
- RPS6 (ribosomal protein S6)
- AKAP9 (A-kinase anchoring protein 9)
- GNAS (GNAS complex locus)
- SRP72 (signal recognition particle 72)
- RPL37A (ribosomal protein L37a)
- NOP58 (NOP58 ribonucleoprotein)
- RPS3 (ribosomal protein S3)
- PHIP (PHIP subunit of CUL4-Ring ligase complex)
- EIF1 (eukaryotic translation initiation factor 1)
- ATP5F1B (ATP synthase F1 subunit beta)
- ADGRL2 (adhesion G protein-coupled receptor L2)
- KDM3A (lysine demethylase 3A)
- RPL37 (ribosomal protein L37)
- KMT2C (lysine methyltransferase 2C)
- COL1A2 (collagen type I alpha 2 chain)
- HNRNPA2B1 (heterogeneous nuclear ribonucleoprotein A2/B1)
- HSPA9 (heat shock protein family A (Hsp70) member 9)
- NIPBL (NIPBL cohesin loading factor)
- ACTG1 (actin gamma 1)
- RPLP2 (ribosomal protein lateral stalk subunit P2)
- RPS21 (ribosomal protein S21)
- ERBB4 (erb-b2 receptor tyrosine kinase 4)
- RPS23 (ribosomal protein S23)
- RPS19 (ribosomal protein S19)
- TTC28 (tetratricopeptide repeat domain 28)
- MDK (midkine)
- RPL26 (ribosomal protein L26)
- WSB1 (WD repeat and SOCS box containing 1)
- NAP1L1 (nucleosome assembly protein 1 like 1)
- MYL12B (myosin light chain 12B)
- CADM2 (cell adhesion molecule 2)
- RPL30 (ribosomal protein L30)
- ZC3HAV1 (zinc finger CCCH-type containing, antiviral 1)
- RPL12 (ribosomal protein L12)
- MARCHF6 (membrane associated ring-CH-type finger 6)
- SLC38A2 (solute carrier family 38 member 2)
- RPL13A (ribosomal protein L13a)
- PCDH9 (protocadherin 9)
- HDAC9 (histone deacetylase 9)
- DSCAM (DS cell adhesion molecule)
- PARD3B (par-3 family cell polarity regulator beta)
- NFAT5 (nuclear factor of activated T cells 5)
- HCN1 (hyperpolarization activated cyclic nucleotide gated potassium channel 1)
- CSMD3 (CUB and Sushi multiple domains 3)
- PDE4D (phosphodiesterase 4D)
- RPS4X (ribosomal protein S4 X-linked)
- RPL35A (ribosomal protein L35a)
- WDR43 (WD repeat domain 43)
- PAFAH1B1 (platelet activating factor acetylhydrolase 1b regulatory subunit 1)
- PPIG (peptidylprolyl isomerase G)
- LOC112694756 (uncharaterized LOC112694756)
- ZNF292 (zinc finger protein 292)
- RPS24 (ribosomal protein S24)
- SIPA1L3 (signal induced proliferation associated 1 like 3)
- USP53 (ubiquitin specific peptidase 53)
- MYO10 (myosin X)
- NCAM2 (neural cell adhesion molecule 2)
- QKI (QKI, KH domain containing RNA binding)
- CTNNA3 (catenin alpha 3)
- ROBO1 (roundabout guidance receptor 1)
- TPT1 (tumor protein, translationally-controlled 1)
- RAB1A (RAB1A, member RAS oncogene family)
- EEF2 (eukaryotic translation elongation factor 2)
- AKAP12 (A-kinase anchoring protein 12)
- MTREX (Mtr4 exosome RNA helicase)
- CCN2 (cellular communication network factor 2)
- ARHGAP5 (Rho GTPase activating protein 5)
- NACA (nascent polypeptide associated complex subunit alpha)
- RPL32 (ribosomal protein L32)
- NFIA (nuclear factor I A)
- HSPB1 (heat shock protein family B (small) member 1)
- PHF21A (PHD finger protein 21A)
- GARS1 (glycyl-tRNA synthetase 1)
- DNAJC1 (DnaJ heat shock protein family (Hsp40) member C1)
- RAB2A (RAB2A, member RAS oncogene family)
- NPAS3 (neuronal PAS domain protein 3)
- KDM2A (lysine demethylase 2A)
- EVI5 (ecotropic viral integration site 5)

Gene set: S-Adenosyl-L-methionine (disulfate tosylate)_NCI-H661
S-Adenosyl-L-methionine (disulfate tosylate) perturbation in NCI-H661 cell line (Tahoe Therapeutics)
